# Stk11 knockout mouse GSE34866 sample 2016

Organism: Mus musculus
Source: Enrichr library Gene Perturbations from GEO
Set type: genes differentially expressed after knockdown, knockout, mutation or overexpression of the named gene
Resource: http://www.ncbi.nlm.nih.gov/geo/

Up-regulated or higher (241):
Abcg1, Acp3, Acsbg1, Acsl6, Actr3b, Adamts6, Adarb1, Adgre1, Adss1, Als2cl, Ankrd23, Arhgap25, Arhgap30, Arid3a, Asb14, Atp10d, Atp2c1, Atp8a1, B3gnt5, Birc3, C11ORF87, C1ORF54, C1qa, C3ar1, C3ORF52,
Cables1, Cacna1c, Calca, Ccdc88c, Ccr5, Cd177, Cd200, Cd300c, Cd48, Cd52, Cd53, Cd83, Cd84, Cdc42ep5, Cdkn2b, Celsr1, Chn2, Chrna5, Cilp, Cish, Clec4d, Cnn2, Col18a1, Col7a1, Cpxm1,
Cpxm2, Crisp1, Crispld2, Ctsh, Ctsk, Ctss, Ctxn3, Cxadr, Cxcl14, Cxcr3, Cysltr1, Dcn, Dennd2d, Dlg1, Dll4, Dmrt2, Dmrta2, Dnm3, Dnm3os, Edaradd, Egr4, En1, Entpd1, Epgn, F13a1,
Fat1, Fblim1, Fbln1, Fbxo30, Fcgr2b, Fgd3, Fgf2, Fgl2, Fhod3, Figla, Fli1, Gab3, Gad2, Gap43, Gbx2, Gdf3, Gdpd5, Gjb3, Gli2, Gna14, Gpm6b, Grik2, H4c11, Hebp2, Hhipl1,
Hoxc6, Hoxd4, Hs6st2, Hsd11b1, Htr1b, Ifitm3, Igsf6, Il10ra, Il18r1, Il1f10, Irf8, Itga2, Kank4, Kcna1, Kcne3, Kcne4, Kcns3, Kctd8, Kif26b, Klhl1, Klhl6, Lair1, Lef1, Lin28b, Lrp1,
Ly86, Lyl1, Lypd6, Mafb, Man2b2, Mefv, Meis3, Mex3a, Mkrn3, Mmp9, Mmrn2, Moxd1, Mrc1, Mrgpre, Ms4a14, Ms4a7, Mtap, Mtrf1l, Myh4, Myo5b, Nbeal2, Ncf4, Nes, Nkapl, Nkd2,
Nol4, Npr3, Olr1, P2ry12, P2ry6, Pabpc4l, Pax6, Pcdhb11, Pcdhb12, Pcdhb13, Pcdhb16, Pcdhb7, Pcdhb9, Pcolce2, Pde4b, Pgk2, Pilra, Plau, Popdc1, Pou5f2, Ppbp, Pramel13, Prdm6, Prg4, Prokr2,
Prtg, Ptgis, Ptpn18, Pvalb, Rab6b, Raph1, Rasa1, Rasl11b, Rassf6, Rbm47, Rbms3, Ripply3, Rnu11, Rorb, Rspo4, S100b, Sash3, Scn2b, Sema3g, Set, Sh3bgrl2, Six1, Slamf9, Slc15a2, Slc2a5,
Slco2a1, Slit3, Slitrk1, Smoc2, Smpdl3a, Snrpd1, Sorbs1, Spock3, Spon1, St3gal5, Stat2, Stat4, Sult6b1, Syt13, Tbc1d16, Tbr1, Tbx15, Thy1, Tlr8, Tmc7, Tmcc3, Tmprss11e, Tnc, Tnfsf18, Tnni3k,
Lcp1, Traf1, Tshz3, Ttll5, Ucn2, Ugt2a3, Usp43, Vrk2, Wdfy4, Wif1, Wnt2, Wnt7b, Xkr6, Zbtb38, Zic1, Zswim6

Down-regulated or lower (359):
Rab3b, Tnfrsf11b, Cttnbp2, Hdac9, Kcnab2, Rnf144b, Nrn1, Vnn1, Ephx2, Cav1, Sparcl1, Angpt1, Nmi, Lynx1, Ranbp3l, Snai2, Nppb, Omd, Arhgef17, Mab21l1, Serpina12, Arhgdib, Vasn, Atp2b3, Luzp2,
Padi4, Scg5, Ptger1, Pcdh9, Cavin2, Mccc2, Gpc4, Mettl27, Il20ra, Sema3b, Fbln7, Cyp2r1, Lipn, Krt20, Adamts2, Rarres1, Tmem53, Wnt10b, Hck, Pcdhga3, Colec12, Dmp1, Arl6ip1, Gcnt3, Scpep1,
Mfge8, Itgb4, Egfr, Il17rb, Fos, Coro2a, Adam7, Pkp3, Gsto2, Cadm2, Cyp1a1, Ahrr, Stac2, Htra4, Ltc4s, Tnfrsf14, Bmp6, Slc2a6, Nppc, P3h3, Spon2, Scrn1, Plpp3, Tmeff2, Gbe1, Def6,
Pcdh20, Spp1, Cavin3, Kif6, Gjb5, Ccn3, Pgm2, Ogn, Slc1a3, Larp6, Scube3, Plxdc1, Nqo1, Cpa6, Sema5a, Pdgfrb, Mertk, Slc1a5, Espnl, Tef, Sucnr1, Fmnl1, Hacd4, Klhl13, Rhd,
Ptger2, Syce2, Bmp3, Insig1, Acvr1c, Col4a5, Tbc1d30, Gfra4, Dlx1, Thrb, Fezf1, Slc16a3, Lpar2, Slc5a3, Clec1a, Lrrc34, AIM1, Olfml2b, Krt13, Insm1, Calcrl, Atf7ip2, Spn, Crip1, Dio2,
Csnk1g3, Anxa8, Aldh3a1, Itgbl1, Ccl22, Irs4, Icam5, Tmem119, Pygl, Dusp1, Psrc1, Mcf2, Emp1, Per3, Gpx7, Plch1, Msln, Slc9a2, Camkk1, Dhx58, Cd80, Avpr1a, Fap, Il17a, Stmn2,
Nap1l2, Ndrg4, Qpct, Hyal1, Folh1, Fcrla, Brdt, Tmlhe, Dhrs3, Crabp2, Fn1, Crlf1, Slc16a4, Hsd3b7, Glis1, Mamdc2, Tgfbr3, Tmem71, Trib1, Gbp6, Tmem45a, Thbd, Xkr5, Pmm1, Gsto1,
KIAA1614, Dbp, Uap1l1, C1qtnf1, Htra1, Atg9b, Ankrd29, Eya1, Lgi3, Cd109, Glt8d2, Pou2af1, Nrgn, Gpr176, Slc16a11, Glis2, Evc, Hlf, Cercam, Neto2, Ak5, Osr1, Lhx9, Nkx3-2, Aqp1,
Gdf15, Adh7, Slc6a14, Adamtsl4, Tspan9, Emb, Osr2, Pdk1, Foxa2, Bmp2, Egr1, Cpne8, Guca1a, Nlrc3, Hao1, Nrk, Agbl2, Gpr55, Kcnh5, Itgb7, Gcnt1, Cngb1, Xdh, Sord, Lamc2, Mme,
Dhx34, Mmp16, Sh3gl3, Fst, Naaladl2, Gldn, Kazald1, Ephx1, Wnt10a, Tmem143, Hapln1, Pde6a, Dynlt4, Gabra1, Lrp1b, Kcnk6, Tamalin, Gstm1, Amigo2, Loxl4, Sh2d4a, Lepr, Fbn1, Ptgfr, Aldoc,
Pfn2, Dpp7, Syngr1, Perp, Speg, Ankrd55, Vtcn1, Ccn4, Bmpr1b, Rsph1, Exosc2, Zyg11a, Ifi204, A1bg, Lox, Mark1, Ankrd34b, Chit1, Rida, Fmo3, Col4a6, Igfbp6, P3h2, Gipc2, Galnt13,
Gpnmb, Evc2, Maff, Ifih1, Vax2, Cdc20b, Gstm3, Hopx, Lama5, Kctd17, Tekt2, Csad, Cdh19, Cbr3, Phex, Peli3, Tubb3, Dusp10, Hpse, Stc2, Cacnb3, Slc49a3, Lgals7, Ankrd37, Wwc1,
Lrrc56, Myo5c, Peli2, Tac1, Tll1, Sigirr, Osmr, Bsn, Vcam1, Pcsk9, Lgals3, Aldh1a3, Gsdmd, Sncg, Eps8l2, Grpr, Ark2c, Isyna1, Avil, Aspa, Fetub, Anxa1, Frzb, Gas2, Eno2,
Hspa12b, Emilin2, Crip2, Ltbp2, Dlx2, Mapk13, Mgst3, Arc, Serpinb8, Angptl7, Pi15, Ccdc3, Id2, HLA-G, Kir3dl2, Xaf1, Adm, Tspan5, Chst1, Ube2u, Itih5, Pdzrn4, Camk1d, Hey1, Tmprss11d,
Ero1a, Zmynd10, S100a7a, Vldlr, Meig1, Adcy8, Kcnt2

Study: GSE34866
